Organism: Homo sapiens
Source: Harmonizome dataset CM4AI KOLF21J CRISPRi Gene Perturbation Atlas
Set type: gene perturbation
Association: gene-gene perturbation associations by differential expression of gene A following perturbation of gene B
Measurement: gene expression by RNA-seq

Increased expression (236):
TMEM26, OR10A2, MCM5, SMIM10L2B, GRIA2, DIRAS1, MYOM2, RFPL2, CXCL5, RGL4, PTGER1, USP50, TNFSF15, GRXCR2, CNTNAP4, SLC26A7, PI16, ALOX15, PLIN1, SLC16A11, CD209, TMEM176B, TNFRSF6B, OR2A42, UGT1A8,
SOX18, TMEM71, LCN15, SERTM1, HES2, GRIFIN, SPAG9, SPAG8, FAM9B, PCDHGA11, IL23R, TPRX1, DEAF1, SCIN, MAP2K3, OR2B11, CLEC14A, ZNF354B, TTLL2, GMNC, LONRF3, C1GALT1C1L, GNRHR, MMP21, IL2RA,
ATOH1, TRPC5OS, CAPS, GRM6, KRABD1, RGP1, CYLC1, MYL10, IMPG1, MAGIX, ARL14EPL, CNTN6, ZNF683, FRK, TACR2, ATP2B3, CD300LF, AANAT, SAPCD1, CPNE8-AS1, LOC124904542, RHEX, H3-7, TMEM272, GSG1L2,
DUSP29, CABCOCO1, EPOP, CCN3, KY, S100G, FAM186B, PDILT, COL4A2, HMGCLL1, ELF4, LOC107986837, RASL10A, NKAPL, SLC5A7, ZNF492, OR1I1, MS4A4E, KLHL35, HBA2, TBX22, KCNT1, C1QL2, TBX4, AWAT2,
CBLN3, EDAR, TFPI, LRFN2, RS1, ZDHHC19, SHC1, MS4A4A, TMEM108, PTGIR, FHDC1, WFDC6, HPX, HKDC1, WDR5, DRD4, P2RY13, COX7B2, MUC16, CCL17, FAM222A, GCOM1, FNDC1, KCNK9, IGFBP7,
ERICH3, C18orf63, TNN, THTPA, AQP8, NUDT16, ARR3, KRT222, KCNN4, VWA7, ZNF146, MOBP, TYR, KCNA7, DDI2, MEPE, C1orf185, TEX26, GOLGA8K, CCDC177, RAD9B, ART1, LHX3, LHX5, KISS1,
P2RX3, CRISPLD2, LRRC19, KCNV1, ITGB7, KBTBD8, PLA2G12B, VAV1, PRH2, UBXN10, ITGAM, PTCRA, RNF224, NKPD1, PLXND1, ACTR3C, GPR179, LPO, LST1, NUTM2D, LRRC74A, ANGPTL5, BPIFC, CD86, IFNK,
FRMPD1, OR14A16, RAB7B, WFDC10A, SSX1, FAF1, NLRP6, TXNL4B, PCDHGB5, WFDC13, CPO, TP53AIP1, GABRQ, FAM47C, DCAF12L2, NGB, BATF2, PTGDS, ALOX5AP, LRCOL1, GPD1, MROH2A, LPAR5, ADIRF, OPHN1,
SRSF12, RAD18, ZCCHC4, CPA2, INHBA, TTBK2, KCTD18, CPNE4, PM20D1, RNF10, FEZF1, BCAS1, TRIM41, H1-5, RPP14, DPM1, RBMX, NEURL4, PTP4A2, KCNT2, SPEN, PIK3CB, GRK5, EP400, ZIM3,
TAB1, CDRT4, SMPDL3A, H3C2, ARHGAP39, AFF2, MSH2, ZNF614, EIF3H, TTLL3, LOXL3

Decreased expression (153):
NPPA, MAP9, TP73, ROM1, RERGL, ASAH2, ARGFX, THEM4, TOR4A, ABHD1, NTSR1, FGF23, KRT8, FPR1, CCDC7, RPS21-DT, CCDC110, TXLNB, PRSS51, PRSS50, ADAM29, KHNYN, CCDC138, GYS2, NAA15,
RPL23A, BRICD5, KYNU, CRX, UBA7, KCNRG, SLC10A4, PLA2G10, PCDHB9, TMEM81, PSTPIP1, BMP8A, ICAM1, LKAAEAR1, NOXRED1, HRG, TJP3, LRRC47, TEKTIP1, INSM1, RPSA, REP15, SPHKAP, SCNN1D, F5,
NEIL1, NPIPB6, PHF20, DAW1, RPL21, CNR2, PDE4D, DUSP8, BHLHA15, STMN1, EFCC1, LGALS14, TMPRSS4, VSTM5, CDCA4, EIF4A2, NAALADL1, KLHL1, LYG2, EFCAB6, IFIT2, OXGR1, TM6SF2, GNA15, CLDN6,
RPL15, NR1I2, ADAM8, OR2AT4, ZFP91, RMDN1, ORC6, TMEM205, LEF1, CCNA2, UFC1, QRICH2, ETV6, NOXA1, TDRD12, EIF2B2, CXXC1, ZNF709, CPE, PCSK6, CDC37L1, PCDHA9, ZSCAN22, TMPRSS5, TRPV2,
MCF2, OAZ1, LETMD1, PGLS, CSF1, PDIA5, IQCK, MLF1, NOP16, KIAA0408, WNT2B, GPR156, TMEM106B, LRRC51, TBCC, ZMAT5, RNF114, HOOK3, SNX12, DIAPH2, STK38L, MTIF2, LANCL1, USP2, NCMAP,
NLRC5, CYP4X1, ARCN1, SCNN1A, TTF2, HIVEP2, NOX4, RAB19, EFNA3, TBXAS1, SPRING1, C8orf58, SNCAIP, ANAPC1, SURF4, STK26, TRIM24, TATDN3, TSFM, SLC16A5, FXR2, ZFTRAF1, CRB3, LIF, MPND,
HP1BP3, TMEM115, ANKRD36C

Gene list: STAT2
signal transducer and activator of transcription 2, 113kDa. The protein encoded by this gene is a member of the STAT protein family. In response to cytokines and growth factors, STAT family members are phosphorylated by the receptor associated kinases, and then form homo- or heterodimers that translocate to the cell nucleus where they act as transcription activators. In response to interferon (IFN), this protein forms a complex with STAT1 and IFN regulatory factor family protein p48 (ISGF3G), in which this protein acts as a transactivator, but lacks the ability to bind DNA directly. Transcription adaptor P300/CBP (EP300/CREBBP) has been shown to interact specifically with this protein, which is thought to be involved in the process of blocking IFN-alpha response by adenovirus. Multiple transcript variants encoding different isoforms have been found for this gene. [provided by RefSeq, Mar 2010] (NCBI Entrez Gene Database, 6773)
